Screen: Increased proliferation in hTERT-RPE1
Species: Homo sapiens
Database: BioGRID ORCS
Description: KO of hit genes results in increased proliferation
Cells: hTERT-RPE1 (Retinal Pigment Epithelium Cell Line)
Setup: Timecourse, 7 Days
Phenotype: cell proliferation
Library: GECKO v2 (CRISPRn, knockout, Cas9)
Format: Pool, positive selection
Genes scored: 20888
Analysis: MEMcrispR
Hit criterion: Score.1 (mean fold change) > 2.0 AND Score.2 (p-Value) <= 0.2
Study: Drainas AP (2020), PMID 32268084

Hits (891):
NF2, TAOK1, AMOTL2, LRRC24, MIR548G, MIR1297, CAB39, MIR548AQ, TP53, MIR6827, PDCD10, MIR3662, EFCAB5, MIR3665, TBXA2R, MIR661, FRYL, NEFM, PTPN14, SH3KBP1, MIR6079, MIR587, MIR218-2, ASGR1, CDKN2B,
BRI3, FAM237A, CCNA1, PTP4A3, MIR105-1, MIR892C, OR8J1, KEAP1, MIR7856, MIR3162, IRX2-DT, MIR484, PRR12, MIR199A2, GNAS, TRANK1, TINAG, CASS4, LGALS12, MIR548A1, MIR3145, MIR217, CBY3, MIR365B, JAKMIP2,
SOX2, MIR2054, NLGN4Y, MLN, HOXD12, OR56A5, EPHA2, ZNRF1, PEX19, KLK3, MIR4313, KCNA1, TMEM175, PDE1A, OR11A1, TEKTL1, GOLIM4, KLF8, AHR, FNBP1, COX5B, MAMDC4, ZSCAN5A, TMEM244, BHLHE22,
SLC10A7, TLR7, KIRREL3, TLX2, MIR539, MIR98, MIR4659A, MIR4659B, C2CD4B, AIP, WTAP, MIR133B, PIP5K1B, PINLYP, MIR4671, MIR3140, ANXA13, GLIPR1L2, TSGA13, SCO2, UFM1, ADPRH, LAMA2, EN1, CTH,
WNT2, LCE3C, MIR5739, ADAMTS5, PLXNA1, GSTZ1, AUH, MIR4275, SERINC5, SCAPER, PABIR2, TMEM121, AKNAD1, MIR326, ADAM10, MIR99A, DUSP21, TOX2, GRIA2, MIR6848, IL6, MIR3119-1, MIR3119-2, BCAS4, SLC9B2,
RGS7, CCKAR, KRTAP10-10, SLC2A6, NLRC4, BMP7, LATS2, PIP4P1, SLAMF8, ZIC5, DUXA, OPRPN, CAVIN3, RGS11, PNOC, RP1L1, MIR153-2, FOXD4, KRTAP12-4, ZC3HAV1, MIR4696, TNFRSF8, ZBTB7A, STAT1, C12orf56,
MIR199A1, COX10, PHF10, IFT81, KMT2C, HBM, UBE3B, PCK1, OTC, DENND4B, DMTN, LVRN, SMCO2, KEL, MIR5705, CYRIB, SH2D6, SLC4A4, KRTAP3-3, DNMT3B, MEX3D, LRRC26, NAB2, MIR4473, MIR6863,
MIR1225, GPR6, SHPK, MIR551A, CNGB3, ME2, RANBP10, MIR4700, FASTKD1, PCDH11Y, DAG1, KIRREL1, HLA-DRB5, DENND2A, TNIP3, DISC1, KICS2, SNX25, SLC39A12, LLGL2, MIR302A, MIR627, SERPINB2, MIR498, MIR1251,
KCTD16, C9orf85, BEND5, RNF146, SPAST, MMP21, NLRP2, CLUL1, TGDS, TBXT, GATA6, DHRS4L2, MACO1, GPR143, ARFGAP3, OR5P2, MTMR7, PSG4, ZC3H13, MIR346, NPPC, CLTRN, XPO7, TRDMT1, PKNOX2,
MRGPRX4, IKZF1, C14orf132, MIR936, CFAP418, TAS2R43, LHFPL2, IL13RA1, MTMR2, MBTPS2, BBX, CNTD1, TUBA3E, ODAD2, SLC15A3, CRMP1, SOCS6, LTBP4, JCHAIN, KLHL21, GGTLC1, MIR4705, KMT2D, KLHL29, PTBP3,
MIR4721, GPR85, IGFLR1, ZNF566, OR13C4, ARHGAP29, SH3D19, HK1, MIR376A1, NF1, MAB21L4, UPK1B, MIR891B, ARNT, TMF1, TARBP1, CXCR6, SEC22C, MIR1302-8, KRTDAP, DKKL1, MIR154, KCTD12, PDLIM1, ACO1,
IFNA14, HADHB, NKX2-1, ZNF618, FLI1, FAM181B, ZNF414, DPT, DHRS4L1, THAP2, PLAAT1, GAL3ST4, BSND, UTY, OXNAD1, PHF2, PATJ, HEXIM1, MIR7850, SLCO1B1, LRFN5, CLDN2, E2F5, ZDHHC20, TXLNB,
TAOK3, SERPINH1, MIR552, SLC20A1, SPATA8, DOCK9, C14orf180, MIR6070, OLAH, KRTAP19-6, CDC20B, AAK1, LAD1, MIR146A, KCTD10, PON3, MBD5, TBL1X, AR, IPCEF1, NWD2, CCDC83, CCDC149, TMEM245, ZNF395,
DBN1, SLC22A10, MAP4K4, MIR105-2, PLP2, RUNX2, DSE, MAPDA, IL20RB, TTC31, CD7, GOLGA1, OXER1, STMP1, ABRAXAS2, MIR133A2, MAB21L1, TCTN3, CHRM2, MAGEA9B, KLK4, PDXK, RAP1GAP, ZFR2, VSTM1,
RAP2C, DEFB134, AFP, TSHB, PTN, MIR4650-1, C11orf87, EML4, MIR3161, CEACAM8, MTCL1, OR51Q1, SCAF4, NSDHL, ZNF775, KRTAP5-1, NRP1, MIR4474, GNG8, OR11H1, ATCAY, DIP2B, FGG, UBE2QL1, CFP,
LANCL1, MIR7159, GLT8D2, WDR37, LINC01600, TMEM202, PRSS33, SERPINB13, GPATCH8, CREB3L1, LAMB4, FRMD6, TAS1R1, ETV2, RGS20, FOXB1, ZNF182, UGGT2, OR2L13, ST6GALNAC3, GSDMD, SLCO4C1, C1orf105, ANKRD61, IRX2,
CLDN14, TGFB3, NR2E1, SCAND1, UTP14C, EMILIN2, ACTRT2, ARHGEF9, KIF4B, UBE2K, PRADC1, ZC2HC1A, OR6Y1, OR1S2, BRINP2, MIR649, GATA2, TMEM163, ZNF16, ANKS1A, MIR6085, PPP1R27, HVCN1, TSHZ1, PRSS21,
FAM180A, KRT4, CLPB, SMDT1, KIAA1549L, TBXAS1, TRAT1, FCAR, EP300, ETFB, MIR4280, TLR8, C1QTNF5, MYO7B, FGF13, LRATD1, DECR1, HEY2, MYO5B, RANBP17, TNP2, B4GAT1, CFAP91, CSPG5, F11R,
SUN1, RBM10, DOCK2, TRMT10A, RIC3, GNAZ, FHL2, CDH11, MATN1, TRIM2, AMBRA1, NEXMIF, DHRS9, RCAN2, IGHMBP2, SGK2, ITGAM, GALNT12, TEX26, TMEM168, TMEM108, SLAIN1, DGKD, LYRM7, RAPGEF2,
GZF1, AKR1C4, VSNL1, REG1B, SLC25A10, RAB11A, PRPSAP2, ADGRB2, MIR4285, SH2D5, CBLL1, TFAP2E, STK26, MIR7156, ZNF706, TBCE, MIR6856, PCYT2, PNMA3, PI15, UBE2J1, DDIT4L, NUDT3, LRSAM1, PTEN,
PDSS1, KCNK18, CCDC140, MIR6761, MIR3918, ZNF385D, NEIL3, CSAD, MIR4713, ADA, ZNF846, EPO, ZFC3H1, GUCY1A2, CACNA1C, PTPRT, FGF7, CBLN2, DENND5A, LINC01465, ZMYND12, MIR5586, DCK, RABL3, RASL10B,
PCMT1, NCR1, GPR78, MIR5697, PANK2, TIMM29, USP44, SREBF2, BDKRB1, SYNGR4, SCP2D1, C1orf115, PRAMEF1, SP3, TDO2, NSUN6, EFNB2, MIR656, ZNF536, RFX2, SPRY2, TPD52L3, SLA2, CAPN2, GRM4,
OR52K2, HSPB9, PCP4, CNOT10, DYSF, FMR1, ARL13A, RBM15B, TMEM9, MAP3K5, CCDC160, WNT4, ZYG11A, SH3TC1, TBX3, SLC17A1, SOWAHA, IZUMO4, CHCHD6, MIR450B, BIRC8, SLC17A6, GEM, LMX1A, CISD1,
TCF3, MIR4307, PHYH, SH2D2A, RAB9A, SNX12, TMEM196, GRIA1, MIR1238, RNF187, S100A16, OR4M1, KRT8, AP1S3, SLC5A4, GH1, CD209, ULK4, SLC15A2, TPSG1, PHF21B, ORAI1, NCR3, FMO1, PTTG1IP,
CPQ, MAP2K6, BTBD17, ELOVL4, EFCAB7, MEGF6, GPR68, KCNIP3, INTS6L, PDE4D, RADIL, PKD2L2, FASTKD2, FCHO1, BCL2L13, SAV1, PITPNC1, ZNF821, MRPL52, MTNAP1, ARRB2, ACTG2, GRK2, FAM50B, FAM216B,
ATG10, SMCR9, CFAP70, TMEM89, CDC42EP3, MIR96, ARHGEF18, SP140L, SPIN1, ADAD1, SIL1, FAM110D, CMKLR2, ZNF883, LPAR5, BAG6, C14orf39, USP3, ZNF512B, MTMR8, ATP7B, TMEM33, ARHGAP35, HINT3, SMIM9,
ZNF812P, TREM2, HMCN1, DNAAF4, MB21D2, ATP8A1, NPR2, PEAK3, NXPH2, TMPRSS4, BTG3, GNB5, ERC1, CA7, RB1, CAMSAP1, TMEM238, PRDM16, USP17L8, POLB, ZBTB9, ATP11B, GLT1D1, FOXE1, B3GNT3,
CCL5, CCDC89, MIR675, KLHL7, ABI3BP, MIR600, CCSAP, NFATC4, NAP1L2, A4GALT, ABCA2, CHST3, KIT, OR56A1, AADAT, RGS22, RTL8C, ZNF547, CILP, MIR3915, SLCO2B1, CRISP1, RIMKLA, OR10H2, EGR2,
FUNDC2, MIR3681, LMOD2, VCF1, ACBD6, DAB2IP, INPP5J, SLC16A9, INO80E, HS6ST2, GHR, ACOX3, TBL1Y, TSLIG3A, COQ9, GALNT14, C15orf32, KLK9, KRTAP9-3, GSTT1, HILPDA, REV1, GADD45B, TNC, ZNF69,
MYH3, FOXC1, RFK, PCSK1N, VDR, CFAP221, SPTBN1, CCSER1, LINC01599, PRPS2, TOX, PPP1R16B, IGFL2, MIR3938, PCSK4, PRSS48, SLITRK2, ADRA2C, AGO4, ANKRD13D, CD1D, UGT2A3, ME1, ABTB3, CENPB,
SLC39A13, GLP1R, BIK, DEDD2, LEFTY2, RNF7, HMGB4, TSSC4, ELK1, NDUFV2, ZNF875, AOPEP, NXN, SOX7, FPR2, FSIP2, MAGI1, TTC7A, VPS26C, C1orf159, COL18A1, KIAA1143, EPX, ASTN2, HCAR2,
GPR87, RPL22L1, CLDN19, FHL5, ZNF217, HTR3C, KLHL3, OIT3, CYB5A, SLC16A3, PCDHGA5, MUC7, GRK7, GPR176, PTPN21, SLC6A19, SUSD5, DUS4L, PRAMEF2, SERPINB7, EPHA6, IL20, ZNF426, MYCBP, IQCF6,
HTR2C, SLC39A9, ZFHX4, IFNAR2, MIR586, BTBD8, SHANK1, GBA2, OR6C68, CCN6, GMEB1, ZNF860, KCNK12, SLC5A2, BMP5, CCDC181, AK4, LRRC71, PTGFRN, ADORA1, LINC02897, SEMA7A, ABHD18, PDE7B, CTNNAL1,
HSF2BP, OR52A5, KLHL34, EBLN2, AP5M1, ZNF45, ZNF248, LURAP1L, CIC, PILRA, KCNQ3, PALMD, GPRIN2, DRAXIN, RPS6KA4, MINAR2, SELL, LRRC46, SLC2A7, CIAO2A, EPS8L3, ZNF648, PGLS, KSR2, CCDC60,
TCEA3, NIM1K, MIR4711, NRAS, AZU1, STEAP3, TTC24, NUP214, CRYBA4, HESX1, ZIC3, OXCT2, HIP1, OR4D2, TNFRSF11A, PEX26, SOWAHC, HAND2, ANO8, TAFA5, MIR4662A, FILIP1, GIMAP6, KIAA0513, MIR6835,
FAM234B, ERN2, SCD5, GRAMD1A, ITGB1, AGA, ZFHX3, KCNH8, LRRC61, ATP1A3, TRDN, CREB3L2-AS1, PHOSPHO1, SOX12, RPL10L, MIR489
